CYCLIC STRETCH
Homo sapiens, PTMsigDB

Category: sites that change under a treatment, curated by PhosphoSitePlus

Proteins with sites that go up (4):
- MAPK1 (mitogen-activated protein kinase 1): T185 up; Y187 up; PMID 17215324, 17088251
- MAPK3 (mitogen-activated protein kinase 3): T202 up; Y204 up; PMID 17215324, 17088251
- PTK2 (protein tyrosine kinase 2): Y397 up; Y576 up; PMID 15707572, 16510472, 17215324, 17088251, 18437915
- SRC (SRC proto-oncogene, non-receptor tyrosine kinase): Y419 up; PMID 17215324, 17088251
